# Cd271 P75Ntr Indicator Shh GSE107701 1

Organism: Homo sapiens
Source: Enrichr library RNAseq Automatic GEO Signatures Human
Set type: genes differentially expressed between conditions of a GEO RNA-seq study

Up-regulated or higher (250):
A4GALT, ABCA5, ABCC3, ACRBP, ACSM4, ADSS1, AGBL2, AGPAT2, AL031664.1, ALPK1, ANLN, AOC3, APOBEC3B, APOLD1, AQP3, ARHGAP45, ARHGEF39, ARL4D, ARL6IP1, ATP2A1, ATP6V1B2, ATP8B1, ATP8B3, AURKA, AURKB,
BBC3, BCAM, BORA, C17orf107, C1QL4, C1S, C5orf34, CA7, CADPS2, CAPG, CARMIL2, CASS4, CCDC134, CCHCR1, CCKBR, CCNA2, CCNB1, CCNF, CDC25C, CDC42EP2, CDCA2, CDCA3, CDK1, CDKN1A, CEL,
CGB7, CGNL1, CHRNE, CILP2, CLDN7, CLEC4A, COL11A2, COL14A1, COL1A1, COL5A1, COL7A1, COL8A2, COLEC12, CORO6, CPNE7, CPXM1, CRIP1, CTD-3214H19.4, CTSB, CXCL14, DACT3, DENND3, DERL1, DNAH6, ECE1,
EGFL7, EHBP1L1, EIF4EBP3, EPOR, ERBB2, ESAM, ESPL1, ETFB, FAM110A, FAM53C, FDXR, FLCN, FUT1, FZR1, GAA, GAS6, GCK, GFPT2, GLE1, GMEB2, GRM2, GSN, GUCY2D, HJURP, HOXB9,
HPX, IFITM10, IGFBP4, IL4I1, INCENP, INPP5J, IRAK2, ITGA2, ITGB3, ITPR3, JAG2, KCND1, KCNG1, KCNJ2, KCNK5, KCTD9, KDELR3, KIF20A, KIF22, KIF2C, KIRREL2, LAMA1, LAMP3, LASP1, LTBP4,
LTK, MAFIP, MAL, MDK, MEPCE, MGAM, MGAM2, MICB, MMP14, MMP9, MRGPRF, MRPL10, MYADM, MYLIP, NCAPD2, NEU1, NFATC1, NGFR, NPW, NRGN, NTN1, NUDT14, NUS1P1, NYNRIN, OLFML2A,
OSBP2, P2RY2, PAK4, PDE4A, PGF, PHF1, PIF1, PLA2G15, PLCD1, PLK1, POLH, POLR2A, PPL, PPP1R18, PRKCD, PROCR, PTGER4, PTH1R, PTK7, PTPRH, RACGAP1, RAET1G, RBM15, REEP4, RELB,
RELT, RGL3, RGS10, RNF152, RP11-295K3.1, RRAS, RTN4RL2, RUMY1, RUMY2, RUMY4, S1PR3, SACK1D, SBNO1, SCN4B, SEC14L1, SEMA3G, SEZ6L2, SGCG, SHC2, SHISA8, SHMT2, SLC25A48, SLC30A3, SLC3A2, SLC7A5,
SLC7A8, SLC8B1, SLC9A5, SLFN5, SMAGP, SMCR8, SMTN, SOX30, SPAG5, SSPOP, STX3, SYNE3, SYNGR3, SYNPO, TBC1D10A, TBC1D26, TBCC, TBX2, TEKT1, TEKT4, TFCP2L1, TGFB1, TGFBI, THOC3, TICRR,
TLR9, TNFAIP2, TNFRSF1B, TNKS, TNXB, TOP2A, TPX2, TRIM47, TROAP, TRPV4, TUBA1C, UBE2C, UBE2Z, UNC13D, VASN, WBP1L, WBP2, WNT10B, XKR5, YBX2, YPEL2, ZC3H3, ZNF331, ZNF467, ZNF833P

Down-regulated or lower (249):
AADAT, AC005363.9, AC006042.8, ACBD6, ACOT9, ADAM23, ADAMTS6, ADGRA3, ADGRL3, ADH1A, ADH6, AGL, AIFM1, ALG13, AMOT, ANKRD65, ANXA2R, AP1S2, APOL4, ARHGEF6, ARHGEF9, ARMCX2, ARPIN, ARV1, ASPNAT,
ATP13A4, ATP13A5, ATP9A, ATRX, BEX3, BRCC3, BRD4, BRSK2, C1GALT1C1, C1orf21, C1orf216, C1orf53, CACNG4, CADM2, CASK, CD101, CDH10, CDK14, CDK2AP2P2, CELSR2, CEND1, CHD1L, CHDH, CHST9, CITED1,
CLCN4, CLVS2, COX18, COX20, COX7B, CTPS2, CYP4V2, DCAF4, DCAF4L2, DCLK1, DENND1B, DIPK1A, DIS3L, DKC1, DPY19L2P1, DRC8, DSCAM, DSE, DTD2, DUSP10, DUX4L50, EBP, EHD3, EIF1AX, ELAVL4,
ENKUR, ENSA, EPB41L4A, ERICH3, ETV1, EVL, EXOC6B, F8A1, FADS1, FAM120C, FAM131B, FAM221A, FAM86DP, FANCF, FBXL7, FGD1, FGFBP3, FH, FHL1, FHOD3, FIBIN, FUBP1, GALNT7, GPC4, GPM6A,
GPR161, GPR45, GPR61, GRIK3, GRIK4, GSTA4, GTF2H5, GYG2, H2AC11, H6PD, HDAC8, HDX, HTATSF1, IL17D, INAVA, INKA2, IRAK1, KCND3, KCNIP2, KCNJ10, KIF5C, KLF8, KLHDC9, KLHL13, KRABD4,
KRT8P12, LAS1L, LEPROT, LPAR4, MAGEA1, MAGED1, MAGEE1, MAGI2, MAN1A2, MANEAL, MAOB, MBTPS2, MED14, MEIS2, MIOS, MIR9-1HG, MLLT11, MORC4, MRPS14, MSL3, MTARC1, MTCP1, MTHFD2L, MTMR1, MYO5C,
MYT1, NAV3, NDUFA1, NDUFS5, NES, NEU4, NFIA, NLGN3, NLGN4X, NPAS3, NREP, NSDHL, NTPCR, NTRK3, NUDT11, OPCML, OPN3, PACC1, PAK5, PARD3B, PBDC1, PBX1, PCDH10, PDE4B, PDHA1,
PGRMC1, PHKA1, PHLDB1, PHOSPHO2, PKIA, PMP2, PODXL2, POMGNT1, PRKAG2, PRKX, PRMT6, PTPRO, RAB4A, RAB9B, RAVER2, RBBP7, RHOQ, RNF144A, RP11-722G7.1, RP5-1052I5.2, RPAP2, RPE65, RTL5, SCCPDH, SERTAD4BP,
SEZ6L, SH3BGRL, SLC16A1, SLC16A7, SLC18B1, SLC24A3, SLC25A53, SLC35B4, SLC9A6, SLC9B2, SLITRK2, SMIM10L2A, SORBS2, SOX6, SPIN3, STK17A, STRADB, SYT16, TENM4, TIMM8A, TMEM164, TMEM168, TMEM255A, TMSB15B, TOMM20L,
TRIM24, TRMT2B, TSPAN18, TTC3P1, TXNRD3, UBL4A, UFSP1, UPRT, UTP14A, VAX1, VBP1, VCF2, VMA21, YY2, ZBED1, ZC4H2, ZCCHC18, ZDHHC15, ZNF32, ZNF491, ZNF662, ZNF827, ZRANB2, ZSWIM5

Study: GSE107701
